Gene set: CPC009 HA1E 6H-mls-0435541.0001-10.0
Species: Homo sapiens
Database: Enrichr library LINCS L1000 Chem Pert
Set type: genes differentially expressed after treatment with a drug or compound
Resource: https://clue.io/

Up-regulated or higher (90):
- ADM (adrenomedullin)
- AMPH (amphiphysin)
- ARG2 (arginase 2)
- ASRGL1 (asparaginase and isoaspartyl peptidase 1)
- ATP11B (ATPase phospholipid transporting 11B (putative))
- ATP6V0C (ATPase H+ transporting V0 subunit c)
- BCL6 (BCL6 transcription repressor)
- C5 (complement C5)
- CAST (calpastatin)
- CCL25 (C-C motif chemokine ligand 25)
- CNTN1 (contactin 1)
- CRTC3 (CREB regulated transcription coactivator 3)
- CRY2 (cryptochrome circadian regulator 2)
- EDA2R (ectodysplasin A2 receptor)
- EPN2 (epsin 2)
- ERC2 (ELKS/RAB6-interacting/CAST family member 2)
- ESR1 (estrogen receptor 1)
- FRS3 (fibroblast growth factor receptor substrate 3)
- FUBP1 (far upstream element binding protein 1)
- GABBR1 (gamma-aminobutyric acid type B receptor subunit 1)
- GADD45A (growth arrest and DNA damage inducible alpha)
- GDI2 (GDP dissociation inhibitor 2)
- GID8 (GID complex subunit 8 homolog)
- GJD2 (gap junction protein delta 2)
- GNAQ (G protein subunit alpha q)
- HSD17B11 (hydroxysteroid 17-beta dehydrogenase 11)
- KBTBD11 (kelch repeat and BTB domain containing 11)
- KLK8 (kallikrein related peptidase 8)
- MARS1 (methionyl-tRNA synthetase 1)
- MNAT1 (MNAT1 component of CDK activating kinase)
- NALF2 (NALCN channel auxiliary factor 2)
- NPEPL1 (aminopeptidase like 1)
- NQO2 (N-ribosyldihydronicotinamide:quinone dehydrogenase 2)
- PKLR (pyruvate kinase L/R)
- PLOD2 (procollagen-lysine,2-oxoglutarate 5-dioxygenase 2)
- PLP1 (proteolipid protein 1)
- PLS3 (plastin 3)
- PLSCR2 (phospholipid scramblase 2)
- PLSCR4 (phospholipid scramblase 4)
- PLTP (phospholipid transfer protein)
- PLVAP (plasmalemma vesicle associated protein)
- PLXDC1 (plexin domain containing 1)
- PLXNA1 (plexin A1)
- PLXNB1 (plexin B1)
- PODXL (podocalyxin like)
- POLD4 (DNA polymerase delta 4, accessory subunit)
- POLR2J (RNA polymerase II subunit J)
- POLR3F (RNA polymerase III subunit F)
- POP5 (POP5 ribonuclease P/MRP subunit)
- PPP1R14B (protein phosphatase 1 regulatory inhibitor subunit 14B)
- PRX (periaxin)
- REEP4 (receptor accessory protein 4)
- RFPL2 (ret finger protein like 2)
- RFX1 (regulatory factor X1)
- RGS5 (regulator of G protein signaling 5)
- RIMS2 (regulating synaptic membrane exocytosis 2)
- RNASEH2A (ribonuclease H2 subunit A)
- RPA1 (replication protein A1)
- RPL18 (ribosomal protein L18)
- RPL31 (ribosomal protein L31)
- RREB1 (ras responsive element binding protein 1)
- SERPINB13 (serpin family B member 13)
- SERPINB3 (serpin family B member 3)
- SIKE1 (suppressor of IKBKE 1)
- SLC22A1 (solute carrier family 22 member 1)
- SLC22A5 (solute carrier family 22 member 5)
- SLC27A3 (solute carrier family 27 member 3)
- SLC29A1 (solute carrier family 29 member 1 (Augustine blood group))
- SLC30A10 (solute carrier family 30 member 10)
- SLC35E1 (solute carrier family 35 member E1)
- SLC38A6 (solute carrier family 38 member 6)
- SLC38A7 (solute carrier family 38 member 7)
- SLC3A2 (solute carrier family 3 member 2)
- SNAPC3 (small nuclear RNA activating complex polypeptide 3)
- SOD2 (superoxide dismutase 2)
- SOX11 (SRY-box transcription factor 11)
- SPINK2 (serine peptidase inhibitor Kazal type 2)
- SPN (sialophorin)
- SPPL2B (signal peptide peptidase like 2B)
- SQLE (squalene epoxidase)
- SRC (SRC proto-oncogene, non-receptor tyrosine kinase)
- SRGN (serglycin)
- SRPK3 (SRSF protein kinase 3)
- SSTR3 (somatostatin receptor 3)
- TAF4 (TATA-box binding protein associated factor 4)
- TPM1 (tropomyosin 1)
- VEGFA (vascular endothelial growth factor A)
- WNT7A (Wnt family member 7A)
- WSB2 (WD repeat and SOCS box containing 2)
- ZKSCAN5 (zinc finger with KRAB and SCAN domains 5)

Down-regulated or lower (25):
- AASS (aminoadipate-semialdehyde synthase)
- ASIC2 (acid sensing ion channel subunit 2)
- ATXN7L1 (ataxin 7 like 1)
- BABAM2 (BRISC and BRCA1 A complex member 2)
- BLM (BLM RecQ like helicase)
- CACNA1I (calcium voltage-gated channel subunit alpha1 I)
- CDK10 (cyclin dependent kinase 10)
- CEP57 (centrosomal protein 57)
- CLDN7 (claudin 7)
- COL8A1 (collagen type VIII alpha 1 chain)
- COX7C (cytochrome c oxidase subunit 7C)
- GRM1 (glutamate metabotropic receptor 1)
- IL16 (interleukin 16)
- KCNF1 (potassium voltage-gated channel modifier subfamily F member 1)
- NRG1 (neuregulin 1)
- PPFIBP2 (PPFIB scaffold protein 2)
- PPP1R17 (protein phosphatase 1 regulatory subunit 17)
- PRKCQ (protein kinase C theta)
- RC3H2 (ring finger and CCCH-type domains 2)
- SNHG20 (small nucleolar RNA host gene 20)
- TANC2 (tetratricopeptide repeat, ankyrin repeat and coiled-coil containing 2)
- TBC1D31 (TBC1 domain family member 31)
- ZNF821 (zinc finger protein 821)
- ZNF83 (zinc finger protein 83)
- ZNF862 (zinc finger protein 862)
